Organism: Mus musculus
Source: Enrichr library RNA-Seq Disease Gene and Drug Signatures from GEO
Set type: genes differentially expressed between conditions of a GEO RNA-seq study
Resource: http://www.ncbi.nlm.nih.gov/geo/

Up-regulated or higher (499):
Abcc5 Abhd12 Abhd2 Acap2 Acp3 Actn4 Actr3 Adamtsl5 Adarb1 Adcy7 Adgrf4 Aebp1 Afdn Agrn Ahnak Ak1 Amelx Angptl7 Antxr1 Anxa1 Anxa11 Anxa8 Aplp1 Apoe App
Arglu1 Arhgdib Arhgef1 Arl4a Arsb Arvcf Asic3 Aspn Atosa Atp2a3 Atp6v0a1 B4galt1 Bcam Bcl7a Bgn Bhlhe40 Blnk Bmp1 Bmp7 Cacna1g Camk2n1 Cap1 Cavin1 Ccdc80 Ccn4
Ccnd3 Cd19 Cd37 Cd47 Cd79a Cd79b Cd9 Cdc25b Cdh11 Cdkn1a Cdv3 Cecr2 Cerk Chad Chd3 Chst3 Chst8 Clec11a Clip4 Clstn1 Clu Cmip Cmtm6 Cnot2 Cnp
Col12a1 Col16a1 Col3a1 Col5a1 Col6a1 Col6a2 Col6a3 Col8a2 Coro1a Cpeb2 Cpm Creb3l1 Crip1 Crispld2 Crtac1 Csn3 Cspg4 Csrp2 Cst3 Ctnna1 Ctnnb1 Ctsb Ctsl Cux1 Cxcr4
Cyfip2 D630045J12Rik Tmem131l Dab2ip Dchs1 Ddb1 Ddr1 Ddx3y Dgka Dhx32 Dio2 Dkk3 Dlg5 Dlx1 Dlx2 Dlx4 Dmkn Dnm1 Dpep1 Dpp4 Dsc2 Dsp Dspp Dtx3 Duoxa1
Ebf1 Eef1a1 Eef2 Eif1 Eif2s3y Eif4b Eif4g3 Emp1 Enah Enam Enpp2 Entpd3 Epx Erdr1x Evpl Exoc6b Fam167a Fam20c Fam53b Fat1 Fbxw7 Fcrla Fgf1 Fgfr1 Fgfr3
Fmod Fn1 Fosl2 Foxp1 Foxq1 Fstl1 Fstl3 Furin Fxyd3 Fzd6 Gal3st4 Galnt12 Galnt2 Galnt6 Gas6 Scpppq1 Gm21596 Gm28438 Gm4366 Gnai2 Gng4 Gnrh1 Golim4 Gpc3 Gpnmb
Gprc5b Gpx3 Grk2 Gse1 Gsto1 Gstp1 H1f0 H2-Q4 Hap1 Hdgf Hexb Hmga1 Hnrnpul1 Hp1bp3 Hr Hspa12a Hspa8 Hspg2 Htra1 Ibsp Id1 Id2 Id3 Ids Ifi202b
Igfbp5 Igfbp7 Ighm Igll1 Igsf3 Ikzf1 Inf2 Iqgap1 Iqsec1 Irag2 Irf2bp2 Irf2bpl Irf4 Itga11 Itgb1 Itgb4 Itpr3 Ivns1abp Jund Jup Kcnh2 Kdm5d Kidins220 Kif26a Kit
Klf13 Klf9 Klk4 Kmt2a Krt14 Krt15 Krt17 Krt5 Krt6a Lamb3 Lars2 Leng8 Lepr Lgals3 Lgals9 Lgi2 Lgr4 Lgr6 Lima1 Lmna Loxl2 Lpgat1 Lrp1 Lsp1 Ly6e
Lyz2 Maf Man1a2 Map4 Map4k4 Mapk6 Marcksl1 Matn2 Maz Mbnl1 Mdm4 Metap1d Mfge8 Mgp Mical2 Micall1 Mmp13 Mmp14 Mmp2 Mmp20 Mob3b Msl1 Msn Mtcl1 Mtss1
Mxra8 Myb Mycbp2 Myh9 Myo1c Myof Nav1 Nbl1 Ndrg1 Nectin4 Nedd9 Neo1 Nfat5 Nfkbia Ngp Niban3 Nipal2 Nisch Nmnat2 Npc2 Npepps Ear1 Ear2 Nrbp2 Nt5dc2
Ntrk2 Nudt4 Numb Nupr1 Odam Olfml2b Olfml3 Omd P3h4 Pabpc1 Pacsin1 Panx3 Papln Papss2 Pax5 Pcolce Pde2a Pdlim1 Pdlim7 Per1 Perp Pgls Pgm5 Phospho1 Pid1
Pik3r1 Pitx1 Pkd1 Plcg1 Pld3 Plec Plek2 Plekha1 Plekha2 Plp2 Pmepa1 Polr1a Postn Pou2af1 Ppfibp1 Ppp1cc Prep Prex1 Prg2 Prkcd Psap Ptk7 Ptma Ptms Ptn
Ptp4a3 Ptpn14 Ptprd Ptprf Ptprs Ptpru Rac2 Rack1 Rag1 Rapgefl1 Rasa3 Rb1 Rbbp9 Rbm33 Rcc2 Rcsd1 Reep3 Reep5 Rflnb Rgl1 Rnpepl1 Rora Rpl10 Rpl26 Rpl3
Rplp2 Rps2 Rps27 Rps3a1 Rps6-ps4 Rps9 Rpsa-ps10 Runx1 S100a14 S100a16 S100a6 S100a9 Sash1 Satb1 Sbk1 Scarb2 Sdc1 Sdc4 Sec31a Selenom Selenop Sema4b Serinc3 Serinc5 Serpina3n
Serpinf1 Sfn Sfrp1 Sfrp4 Sh3d19 Sh3glb1 Shank1 Siglecg Skil Slc22a15 Slc2a12 Slc37a3 Slc38a2 Slc4a2 Slc6a6 Smad3 Smarca4 Smim14 Smtn Snn Snrnp70 Sorcs2 Sord Sp6 Sp7
Sparc Spib Spint2 Spon1 Spp1 Sppl2a Sptan1 Srrm2 Srsf11 Srsf4 Ssbp3 St3gal4 Stab1 Stat3 Stk4 Stmn2 Susd5 Syk Sytl1 Tab2 Tagln2 Tamalin Tanc1 Tapbp Tcf3
Tgfb1 Tgfbi Thbs1 Thbs2 Thbs4 Them5 Thsd4 Tifa Timp1 Timp2 Tmem151a Tmem164 Tmem176a Tmem176b Tmem59 Tmtc1 Tnc Tnn Tpm1 Trib2 Trim29 Trio Trp53inp1 Tsc22d3 Tspan6
Txnip Ubb Ubc Ube2i Ubl3 Ubp1 Unc93b1 Uty Vangl2 Vim Vmp1 Vpreb3 Wbp1l Wdfy4 Wdr1 Whrn Wls Wnt10a Wnt10b Wnt4 Zc3h7b Zfp664 Zmiz1 Zmynd11

Down-regulated or lower (498):
Gm15459 Sh3rf2 Sdhd Atp5pd Golph3 Retreg1 Kcnn4 Lrrc8b Slc31a1 Dsg2 Tax1bp3 Pgrmc1 Cox6a1 Bsg Atp5f1c Rnd3 Cdc42 Pecam1 Rps29 Dstn Ctnna2 Rps26 Cdc42ep3 Ckmt1 Igfbp4
Smoc2 Cbr2 Krt4 Dse Atp5f1d Eaf1 Ppia Ucp2 BC005537 Krt1 Atp5pb Eif2s2 Morf4l2 Prnp Gm13340 Cfl1 Trp63 Pfn2 Fhdc1 Tpt1 Rplp1 Rps2-ps13 Gm29216 Cox5a Laptm4a
Ca12 Ftl1 mt-Cytb Serpinh1 Serpinb3a Slc23a2 Col5a2 Btbd3 Atp6v0e Gad1 Slx1b Rbbp8 Eloa Ptbp3 Ube2d3 Magt1 Cox4i1 Stim2 Atp5f1b Itgb6 Rps15 Zmpste24 Rpl7a Capns1 Ca3
Srsf3 Sec61a1 Atp5mf Spcs2 Ogn Ywhaq Fam162a Cox7c Gm8113 Grb10 Atp6v1a Basp1 Dlx3 Trip12 RP23-296K6 Emp2 Sulf2 Glul Hnrnpk Igf1r Mtpn Cftr Nrep Sec61b Tpm4
Rassf3 Calm1 Ahcyl1 Tpd52 Nopchap1 Sox21 Nabp1 Rexo2 Slc9b2 Rfk Mafb Cox5b Itga6 Rplp0 Vegfa Lurap1l Pgk1 Rpl41 Glo1 Abat Acp5 Mat2a Pmch Rpl10-ps3 Lama3
Ldha Atp5mg Tnfrsf19 Cd55 Bglap2 Trpm7 Ddx17 Atp5pf Arf4 Prdx1 Slc39a8 Gsta4 Vcan Cdkn2b Arhgap29 Ehd3 Hif1a Stt3a Bmp3 Ctsk Coxfa4 Hnrnpa1 Slc26a7 Gm7336 Rcan2
Ndufb11 Slc4a4 Hmox1 Uqcrq Cox7a2 Ca2 Son Mest Rtn3 Gm6136 Bmp4 Hadhb Slc34a2 Atp6v1c1 Tmsb4x Tjp1 Clta Eef1g Cltc Fam13a Canx Cp Cpd Atp1b3 Rpl9
Sgk1 Atp5mc3 Rpl31 Myl6 Ywhaz Rab6a Phkg1 Stox2 Galnt1 Fscn1 Ddx5 Ncoa4 Slc39a6 Cadm1 Prkci Ndufs1 Lzts1 Tnpo1 Eif4a2 Cd44 Idh3a Fubp1 Pgam1 Igfbp2 Rpl27-ps3
Itpripl2 Eif5 Csnk1a1 Atp6v1d Slc7a11 Gpx1 Noct Hspd1 Rgs5 Chpt1 Cnn3 Uba52 Lamc1 Plppr4 Anxa5 Ferry3 Rras2 Mdk GM20721 Tsc22d1 Hsp90aa1 Gm13394 Atp5f1a Akain1 Specc1
Chchd2 Cox7b Enpp1 Rps12-ps3 Mdh1 Ccnyl1 Wif1 Gpi1 Ldhb Stim1 Cldn1 Ca6 Krt6b Hbb-bs Fth1 Plb1 Gm10076 Chp1 mt-Nd1 Atp5po Calb1 Aplp2 Eno1 Cntnap2 Slc24a4
Cfap69 Ccnd2 Atp2c1 Col4a2 Pdha1 Hbb-bt Ptprb Arrdc3 Sulf1 Gm2163 Slc1a1 Aco2 Ggt1 Srp72 Comt Myl12a Ambn mt-Nd4 Eif2s3x Rpl23a Mt2 Slc9d1 Sesn3 Rtcb Vdac1
Kcnk1 Ghitm Foxo1 Gm15772 Asph Dst Acta2 Cd24a Calu Ccny Atp1a1 Cobll1 Cdh2 Csnk2a1 Cs mt-Co2 Flna Epas1 Hba-a1 Got2 Tceal9 Col1a1 Slc4a1 Rps14 Lamc2
Hba-a2 Col4a1 Slc18b1 mt-Nd4l Ide Copb1 Pkp4 Kansl3 Calm3 Pak1 Rps27a Parm1 Mdh2 Btbd8 Lmo7 Hspa5 Tdrd7 Prdx2 Zdhhc2 Igfbp3 Txndc17 Calm4 Eno1b Csrp1 Myl9
Plod2 Atp5mc1 Adgrg2 Slc13a5 Krt13 Pdia3 Cxadr Cox6c Cd164 Sox4 Ip6k2 Rgs2 Slc26a1 Lum Ppp2r5a Hlf Spred1 Runx2 Lgals1 Calr Slc20a2 Dld Ece1 Trp53inp2 Fkbp9
Emb Slc6a14 Gde1 Acat1 Pxdc1 Elmod1 Azin1 Atp6ap2 Lamp2 Gja1 Col1a2 Actb Rab1a mt-Nd5 Megf9 Spag9 Esyt3 Uqcrc2 Cox8a Uqcrb Gpr176 Cdk18 Mylk Robo2 mt-Atp6
Parvb Gm11410 Uqcr11 Oxct1 Slc25a51 Asprv1 Marcks Ptp4a1 Hmgn1 Mapre1 Cldn12 Pi4k2b Hspa9 Gm15501 Vldlr Rell1 Purb Gm8797 Arrdc4 Mapkbp1 Zdhhc13 Selenot Csde1 Aldoa mt-Co1
AW822252 Itpr2 Bambi Epb41l3 Hsp90b1 Gdi2 mt-Nd2 Gm10053 Ndufa10 Prkar1a Dync1i2 Rnf10 Uba52rt 2810025M15Rik Snap91 Uqcrh Crot Cox6b1 St8sia1 Sostdc1 Suco Xpo1 Cnbp Cmpk1 Col2a1
Xpr1 Ppp1cb Bdh1 Eif4g2 Calm2 Mif Krt10 Slc38a6 Col27a1 Pkp1 Slc25a5 Rpl32 Atp2a2 Ccng1 Rcan1 Nedd4 mt-Co3 Dlg2 Eif4a-ps4 Ildr2 Bglap Hnrnpa3 Pak2 Dynlt3 Lrrk2
Psme4 Mme Gpr155 Slc25a4 Gpcpd1 Ahcyl2 Mt1 Diaph1 Phyh Maged1 Flnb Fh1 Rpl17-ps5 Plbd1 Gapdh Tcn2 Rpsa Eif5b Amtn Tbc1d30 Ezr Sgk3 Rptn Ckb Pde7a Ppib
Myl12b Phldb2 Sema5a Rpl7 Gnas Pkm Smad5 Usp9x Skp1 Atp6v0c Timp3 Atp1b1 Igf2 Tpi1 Ddx3x Gclm Itm2b Actg1 Rpl24 Col11a1 mt-Nd3 Krt75

Gene set: Dlx3(Dlx3-K14) Enamel organ conditional Knockout GSE57984
Study: GSE57984
